# ZBED6

Organism: Homo sapiens
Source: CM4AI KOLF21J CRISPRi Gene Perturbation Atlas, Harmonizome

Up-regulated genes (199):
A3GALT2, ABCC4, ACSM4, ACTL10, ADAP1, ADGRF1, ADRA2B, AEN, AFF2, ALDOB, ALX3, ASB14, ATXN2L, AVL9, BARX2, BFSP2, BHMT2, BPIFB3, C20orf203, C3orf80, CBY2, CCDC17, CCN3, CD14, CD164,
CD3E, CD80, CDC23, CDKN2A, CFP, CIB4, CLEC18B, CLEC2A, COL16A1, CPED1, CPHXL, CPZ, CRYBA1, CSF1R, CSMD1, DES, DHRS9, DNAH9, DPYS, DRC5, DRD4, DRP2, DSC1, DST, ERICH6,
ETV3L, EVPL, EXO5, F2, F2RL3, FAM120AOS, FAM177B, FBXO44, FGF7, FMR1NB, FOSB, FRMD7, GAB4, GALNT5, GASK1B, GFRAL, GIPC3, GJB5, GLRB, GNA15, GNGT2, GNLY, GOLGA6L4, GOLGA8T, GPD2,
GPR179, GRIA2, GSTA2, GSTT2B, HAPLN4, HDC, HEATR5B, HIC1, HPX, HSD17B4, IFT172, IFT20, IFT70A, IGFL4, IL2RA, IL2RB, IQCF1, ITK, KARS1, KMO, KY, LARP4, LCP2, LOC124900192, LOX,
LUC7L2, LY6H, MAGEB3, MAP1S, MEIS1, MGAT4D, MIA, MS4A6A, MTIF3, MYADML2, MYPN, NACA2, NDRG1, NECTIN4, NEURL3, NFE2L1, NHLRC1, NKX3-1, NOL9, NPFF, NPIPA9, NT5DC4, NUTM2F, OPRL1, OR10A2,
OR14A16, OXT, PAPOLB, PATE2, PCDH12, PDE1B, PDE6C, PDE8A, PECAM1, PEX12, PFDN2, PLPP4, PRDM7, PRKCG, PRODH, PRSS50, PTGER4, PTGFR, PTPRH, PTPRZ1, PVRIG, RAPGEF1, RBMS3, RBP4, REP15,
RIF1, RRAD, RSPH1, RTEL1, RTP3, S100A14, SIRPD, SLC22A10, SLC22A6, SLC28A2, SLC2A5, SLC38A3, SLC7A9, SOWAHB, SP100, SPHKAP, SPOPL, SRD5A2, SSTR5, STOML1, SYT6, TAC3, TAT, TBPL2, TBX20,
TBX3, TCEA2, TF, TMEM151B, TMEM45B, TMEM86A, TMPRSS7, TNR, TPCN1, TRIM15, UBASH3B, UGT2B17, ULK1, VARS2, VEGFD, VPS9D1, VSTM1, WDR64, WFDC3, WFDC6, WNT8B, ZAP70, ZNF16, ZNF396
